# Glycyrrhizic acid_Panc 03.27

Organism: Homo sapiens
Source: Harmonizome dataset Tahoe Therapeutics Tahoe 100M Perturbation Atlas
Set type: drug perturbation
Association: gene-drug perturbation associations by differential expression of gene following drug perturbation
Measurement: gene expression by RNA-seq

Glycyrrhizic acid perturbation in Panc 03.27 cell line (Tahoe Therapeutics)

Increased expression (100):
- ABTB2 (ankyrin repeat and BTB domain containing 2)
- EEF1G (eukaryotic translation elongation factor 1 gamma)
- ACTG1 (actin gamma 1)
- MUC16 (mucin 16, cell surface associated)
- SMAD3 (SMAD family member 3)
- HSP90AA1 (heat shock protein 90 alpha family class A member 1)
- INTS6 (integrator complex subunit 6)
- AFDN (afadin, adherens junction formation factor)
- FNDC3B (fibronectin type III domain containing 3B)
- DCBLD2 (discoidin, CUB and LCCL domain containing 2)
- LPP (LIM domain containing preferred translocation partner in lipoma)
- ARHGAP26 (Rho GTPase activating protein 26)
- RPL23 (ribosomal protein L23)
- B4GALT5 (beta-1,4-galactosyltransferase 5)
- NRIP1 (nuclear receptor interacting protein 1)
- IMMP2L (inner mitochondrial membrane peptidase subunit 2)
- PARP14 (poly(ADP-ribose) polymerase family member 14)
- ITGA3 (integrin subunit alpha 3)
- MUC4 (mucin 4, cell surface associated)
- RIGI (RNA sensor RIG-I)
- VCL (vinculin)
- HNRNPA2B1 (heterogeneous nuclear ribonucleoprotein A2/B1)
- TPT1 (tumor protein, translationally-controlled 1)
- MYH9 (myosin heavy chain 9)
- MAP4K4 (mitogen-activated protein kinase kinase kinase kinase 4)
- STAT1 (signal transducer and activator of transcription 1)
- FLNA (filamin A)
- ETV6 (ETS variant transcription factor 6)
- PLEC (plectin)
- EIF4G2 (eukaryotic translation initiation factor 4 gamma 2)
- LAMC2 (laminin subunit gamma 2)
- TSC22D2 (TSC22 domain family member 2)
- DDX5 (DEAD-box helicase 5)
- MYO5B (myosin VB)
- TRIO (trio Rho guanine nucleotide exchange factor)
- EEF2 (eukaryotic translation elongation factor 2)
- SIPA1L1 (signal induced proliferation associated 1 like 1)
- RPL35A (ribosomal protein L35a)
- LAMB3 (laminin subunit beta 3)
- TBL1XR1 (TBL1X/Y related 1)
- IFI44L (interferon induced protein 44 like)
- CD59 (CD59 molecule (CD59 blood group))
- PLSCR1 (phospholipid scramblase 1)
- EEF1A1 (eukaryotic translation elongation factor 1 alpha 1)
- RNF213 (ring finger protein 213)
- BACE2 (beta-secretase 2)
- SP100 (SP100 nuclear body protein)
- RALY (RALY heterogeneous nuclear ribonucleoprotein)
- NAV2 (neuron navigator 2)
- RPS6 (ribosomal protein S6)
- SYT14 (synaptotagmin 14)
- CTNNA1 (catenin alpha 1)
- FHIP1A (FHF complex subunit HOOK interacting protein 1A)
- PTK2 (protein tyrosine kinase 2)
- PPP6R3 (protein phosphatase 6 regulatory subunit 3)
- AGAP1 (ArfGAP with GTPase domain, ankyrin repeat and PH domain 1)
- RPL27 (ribosomal protein L27)
- WAC (WW domain containing adaptor with coiled-coil)
- MX1 (MX dynamin like GTPase 1)
- MACF1 (microtubule actin crosslinking factor 1)
- ADAMTS9 (ADAM metallopeptidase with thrombospondin type 1 motif 9)
- IFIT3 (interferon induced protein with tetratricopeptide repeats 3)
- AEBP2 (AE binding protein 2)
- MELTF (melanotransferrin)
- WNK1 (WNK lysine deficient protein kinase 1)
- UBE2E2 (ubiquitin conjugating enzyme E2 E2)
- RPL9 (ribosomal protein L9)
- DIAPH1 (diaphanous related formin 1)
- ZC3HAV1 (zinc finger CCCH-type containing, antiviral 1)
- NACA (nascent polypeptide associated complex subunit alpha)
- MPRIP (myosin phosphatase Rho interacting protein)
- HSPA8 (heat shock protein family A (Hsp70) member 8)
- FHIT (fragile histidine triad diadenosine triphosphatase)
- TRAF3 (TNF receptor associated factor 3)
- RAD51B (RAD51 paralog B)
- RPL30 (ribosomal protein L30)
- RPLP1 (ribosomal protein lateral stalk subunit P1)
- SHANK2 (SH3 and multiple ankyrin repeat domains 2)
- ZSWIM6 (zinc finger SWIM-type containing 6)
- BCAR3 (BCAR3 adaptor protein, NSP family member)
- TGM2 (transglutaminase 2)
- MAL2 (mal, T cell differentiation protein 2)
- GRB10 (growth factor receptor bound protein 10)
- MX2 (MX dynamin like GTPase 2)
- EXT1 (exostosin glycosyltransferase 1)
- JUP (junction plakoglobin)
- HIVEP2 (HIVEP zinc finger 2)
- FMNL2 (formin like 2)
- GBE1 (1,4-alpha-glucan branching enzyme 1)
- MAST4 (microtubule associated serine/threonine kinase family member 4)
- ANKRD33B (ankyrin repeat domain 33B)
- FLNB (filamin B)
- RPL17-C18orf32 (RPL17-C18orf32 readthrough)
- RPL37A (ribosomal protein L37a)
- RSAD2 (radical S-adenosyl methionine domain containing 2)
- ITPR3 (inositol 1,4,5-trisphosphate receptor type 3)
- RPL34 (ribosomal protein L34)
- IFI44 (interferon induced protein 44)
- FAM3C (FAM3 metabolism regulating signaling molecule C)
- ACER3 (alkaline ceramidase 3)

Decreased expression (100):
- GPRC5A (G protein-coupled receptor class C group 5 member A)
- PTMA (prothymosin alpha)
- EZR (ezrin)
- TMSB10 (thymosin beta 10)
- LOC102724023 (glutamine amidotransferase class 1 domain containing 3B)
- EMP1 (epithelial membrane protein 1)
- DLG1 (discs large MAGUK scaffold protein 1)
- P4HA1 (prolyl 4-hydroxylase subunit alpha 1)
- TMSB4X (thymosin beta 4 X-linked)
- NDRG1 (N-myc downstream regulated 1)
- F3 (coagulation factor III, tissue factor)
- NPEPPS (aminopeptidase puromycin sensitive)
- PABPC1 (poly(A) binding protein cytoplasmic 1)
- LMO7 (LIM domain 7)
- TOP2A (DNA topoisomerase II alpha)
- CLIP4 (CAP-Gly domain containing linker protein family member 4)
- CANX (calnexin)
- CD2AP (CD2 associated protein)
- SERPINB1 (serpin family B member 1)
- EPS8 (EGFR pathway substrate 8, signaling adaptor)
- ANXA1 (annexin A1)
- CALM2 (calmodulin 2)
- TXNIP (thioredoxin interacting protein)
- PHLDB2 (pleckstrin homology like domain family B member 2)
- HSP90AB1 (heat shock protein 90 alpha family class B member 1)
- GOLGA4 (golgin A4)
- FOS (Fos proto-oncogene, AP-1 transcription factor subunit)
- EIF1 (eukaryotic translation initiation factor 1)
- HERC4 (HECT and RLD domain containing E3 ubiquitin protein ligase 4)
- CD55 (CD55 molecule (Cromer blood group))
- FTL (ferritin light chain)
- ZFP36L1 (ZFP36 like 1 zinc finger CCCH-type)
- WFDC2 (WAP four-disulfide core domain 2)
- ERC2 (ELKS/RAB6-interacting/CAST family member 2)
- IGFBP3 (insulin like growth factor binding protein 3)
- TPI1 (triosephosphate isomerase 1)
- ARF4 (ARF GTPase 4)
- SKAP2 (src kinase associated phosphoprotein 2)
- RIOK3 (RIO kinase 3)
- ANLN (anillin, actin binding protein)
- LY6E (lymphocyte antigen 6 family member E)
- UGCG (UDP-glucose ceramide glucosyltransferase)
- HSP90B1 (heat shock protein 90 beta family member 1)
- JMJD1C (jumonji domain containing 1C)
- MINDY2 (MINDY lysine 48 deubiquitinase 2)
- GOLGB1 (golgin B1)
- KRT19 (keratin 19)
- KTN1 (kinectin 1)
- ARL6IP1 (ARL6 interacting reticulophagy regulator 1)
- LIPH (lipase H)
- RAB11FIP1 (RAB11 family interacting protein 1)
- TXNRD1 (thioredoxin reductase 1)
- KDM2A (lysine demethylase 2A)
- TMEM123 (transmembrane protein 123)
- TPM4 (tropomyosin 4)
- MBNL2 (muscleblind like splicing regulator 2)
- ITPRID2 (ITPR interacting domain containing 2)
- S100A10 (S100 calcium binding protein A10)
- ITGA2 (integrin subunit alpha 2)
- ADGRF1 (adhesion G protein-coupled receptor F1)
- MYOF (myoferlin)
- PLK2 (polo like kinase 2)
- TTC3 (tetratricopeptide repeat domain 3)
- AKAP9 (A-kinase anchoring protein 9)
- ANXA2 (annexin A2)
- RAB6A (RAB6A, member RAS oncogene family)
- TAF1D (TATA-box binding protein associated factor, RNA polymerase I subunit D)
- ECT2 (epithelial cell transforming 2)
- UBC (ubiquitin C)
- FUT8 (fucosyltransferase 8)
- HLA-A (major histocompatibility complex, class I, A)
- IGF2BP3 (insulin like growth factor 2 mRNA binding protein 3)
- NUCKS1 (nuclear casein kinase and cyclin dependent kinase substrate 1)
- DDIT4 (DNA damage inducible transcript 4)
- ZCCHC7 (zinc finger CCHC-type containing 7)
- MKI67 (marker of proliferation Ki-67)
- PPDPF (pancreatic progenitor cell differentiation and proliferation factor)
- C6orf132 (chromosome 6 open reading frame 132)
- VMP1 (vacuole membrane protein 1)
- TMF1 (TATA element modulatory factor 1)
- ATP1B1 (ATPase Na+/K+ transporting subunit beta 1)
- ASH1L (ASH1 like histone lysine methyltransferase)
- ERBIN (erbb2 interacting protein)
- VIM (vimentin)
- MAML2 (mastermind like transcriptional coactivator 2)
- GFPT1 (glutamine--fructose-6-phosphate transaminase 1)
- KPNB1 (karyopherin subunit beta 1)
- ANKRD1 (ankyrin repeat domain 1)
- DSG2 (desmoglein 2)
- CD47 (CD47 molecule)
- AHNAK (AHNAK nucleoprotein)
- LGALS3 (galectin 3)
- S100A6 (S100 calcium binding protein A6)
- ERRFI1 (ERBB receptor feedback inhibitor 1)
- ERO1A (endoplasmic reticulum oxidoreductase 1 alpha)
- LDHA (lactate dehydrogenase A)
- ESYT2 (extended synaptotagmin 2)
- AREG (amphiregulin)
- SMC4 (structural maintenance of chromosomes 4)
- COXFA4L3 (cytochrome c oxidase associated subunit FA4L3)
